LTB
Homo sapiens, Harmonizome dataset LINCS L1000 CMAP CRISPR Knockout Consensus Signatures

lymphotoxin beta (TNF superfamily, member 3). Lymphotoxin beta is a type II membrane protein of the TNF family. It anchors lymphotoxin-alpha to the cell surface through heterotrimer formation. The predominant form on the lymphocyte surface is the lymphotoxin-alpha 1/beta 2 complex (e.g. 1 molecule alpha/2 molecules beta) and this complex is the primary ligand for the lymphotoxin-beta receptor. The minor complex is lymphotoxin-alpha 2/beta 1. LTB is an inducer of the inflammatory response system and involved in normal development of lymphoid tissue. Lymphotoxin-beta isoform b is unable to complex with lymphotoxin-alpha suggesting a function for lymphotoxin-beta which is independent of lympyhotoxin-alpha. Alternative splicing results in multiple transcript variants encoding different isoforms. [provided by RefSeq, Jul 2008] (NCBI Entrez Gene Database, 4050)

Link: https://ncbi.nlm.nih.gov/gene/4050
Set type: gene perturbation
Association: gene-gene associations by differential expression of gene A following perturbation of gene B
Measurement: gene expression by L1000 assay

Increased expression (250):
FIS1, MT1E, CLU, FXYD3, IGFBP2, SERPINA3, ISG15, IFI16, DNAJA3, SYNGR3, XIC, RNF167, COPS7A, MT1G, S100A7, SFRP1, TMT1A, ANXA3, EIF5A, FGF13, MT1HL1, MT1H, TNFSF10, TRIM22, ARID4A,
MT1X, MT2A, SPARCL1, FOLR1, EEF1A2, BIRC3, GLUL, SST, PEG3, CST3, DEFB1, DHRS2, IL32, MT1F, IFI30, CFI, PHLDA1, CDS1, BST2, SPTSSA, MCL1, CFB, STOM, PEA15, CDH3,
TLR4, PI3, APOA1, METRN, IFI27, PLTP, PDAP1, IGF2BP3, ALB, IFITM1, FKBP5, DEPP1, RAD23B, LRIG1, SSBP2, CPVL, CXCL12, LY96, MLF2, GPC3, RASSF2, C1R, LRRC17, S100A9, STAT3,
EHHADH, DAZAP2, APOB, SPRR2B, MRPS12, GPRC5A, MPZL2, AP1S1, SELENOT, GATM, DCPH1, MGP, NUDT9, MGLL, SPRR3, ISG20, ORM1, MREG, NUSAP1, AK4, GARS1, APOC3, AMDHD2, TSPAN6, GYG1,
IFNGR1, LIMA1, QDPR, AKR1B10, CASP4, MAFB, SERPINA1, GBA1LP, HMOX2, CSRP3, SLPI, WASHC4, RASGRP1, CD59, ARHGEF3, SLC1A1, RHOB, PDZK1IP1, H1-0, GLOD4, M6PR, GABARAPL2, CANX, LCN2, ORMDL2,
MYO1C, MAL, TNNT1, RHCG, PCSK6, CLDN7, FRY, EPAS1, S100A14, IFRD2, PGC, OGN, RNASE1, GDE1, ERGIC2, ADH1B, TAGLN2, APOC2, GCHFR, TSPAN8, BMP7, ETHE1, VAMP8, UGP2, MECOM,
CYB5A, NR2F2, LYPD1, CXCL2, MAT2B, CD164, NHERF1, IRF8, TSPAN5, TJP2, GPX1, CORO1C, NRGN, ATP1A1, MDK, IFIH1, NOP16, FAM3C, KLK6, H2AC8, FABP6, RRM2, CTSC, CRABP2, SAP30,
PLPBP, SPON1, TAPBPL, RIPOR2, PDZD2, TFPI, CPB2, HOPX, SLC6A14, IFITM3, RER1, LAMTOR5, TNFSF13, NDUFAF1, ELK3, MAX, NTRK2, ITIH3, KRAS, GYPC, SYT1, RAB5C, RETREG1, NDUFB5, TCIM,
IFIT1, CCL20, SOBP, C1RL, CRP, LMO2, PON2, MARCHF7, HHEX, SCNN1A, CLDN10, SAA4, RAB29, CDC42, MT1M, BLNK, C4BPA, MPDU1, DAD1, RNF146, ZFYVE21, ADIPOR2, YIPF6, TRIM14, ATG5,
GALNT7, KRCC1, JPT1, LAMP2, TRAM1, RGCC, SHC1, GNAQ, SYBU, SLC35A3, MS4A4A, TMPRSS11E, ATP6V1C1, PSAP, CFH, C1orf54, MRPS7, TBC1D9, MANSC1, SGK1, F12, COPS2, DNMT3A, VSNL1, ADH1C

Decreased expression (248):
RPS4Y1, HS2ST1, SRC, GAPDH, VEGFA, NID2, FSTL1, EIF1AY, ZDHHC6, KDM5D, DEGS1, DSP, LAMB1, GALC, MAP7, CXCL5, ABCC3, MARCKSL1, SLC47A1, MXRA5, NPR3, NQO2, COCH, AMIGO2, ADCY1,
KRT14, TFPI2, ATP8B1, MMP12, MAT2A, HTRA1, AKAP8, PUF60, DDX3Y, NVL, DDAH1, DKFZP586I1420, LGR4, AKR1B1, DKK1, ITGA8, CDH17, GJA1, AKR1C2, PTP4A2, TPSAB1, QPCT, UBR4, CHAC1, TXLNA,
HAS2, JPT2, TIMP3, PLCB3, CXADR, SKIC2, ZNF160, LSM5, CNPY3, NDNF, CST1, MFAP3L, NPIPB3, GGA1, DPY19L1, MATN2, INAVA, MID1, SATB2, DCT, COL7A1, TCF7, P3H2, STUB1, GLA,
PRG2, NKX3-1, INHBB, COG7, PLXNA1, CTBP2, TGFB3, KRT7, PRP4K, USP9Y, COL5A2, WDR7, HLTF, SKAP2, FBXW12, HAUS2, MMP1, XYLT1, MPDZ, MLPH, KIF3B, ADARB1, DMTF1, BPHL, GNAI1,
ADGRF5, POSTN, TUBB2B, ZNF586, CXCL3, TUBB4B, CA12, NOTCH2NLA, COL6A3, KLHDC2, TSPO, RCAN1, PRKD1, COL4A6, MICAL2, PROM1, COMP, SNRNP70, PAEP, TMEM164, ANGPT1, RRBP1, GNG11, KCNN2, MTARC1,
MINDY3, LMNB2, FCGBP, INPPL1, SYNM, FKBP9, LARS1, FRZB, CYP24A1, PCDH9, ZNF331, PLPP3, HIP1, VEGFC, NFATC1, DUSP2, PAN2, FADS1, CXCL14, PRAME, BGN, PLEC, KCNJ15, FAM30A, CHKB,
WDR6, AKR1C1, LXN, KIF13B, SIK1, FGFR1, INHBA, EPB41L3, MET, MAF, MDC1, SEC16A, COL4A3, YWHAB, TGFBR3, EIF4G2, SLAMF7, LRP4, SLIT1, GNAS, WFDC1, NOTCH1, SPATA20, CYC1, CCNF,
PLAAT3, AKR1C3, ZSCAN18, PYGB, ZNF721, NOTCH3, CCN2, RTN3, TM4SF20, CD200, CREB3L2, SFN, TRIM44, EPS8L2, ABHD2, GSS, PRR11, FUBP1, MRPS2, CPSF1, SRRT, TTC28, SFPQ, PDE4D, BUB3,
GPX4, HOXC6, ARMCX6, DYNLL1, PRSS21, GALNT11, LGSN, C1GALT1, RBM26, HNRNPM, ACACA, CEACAM5, GLO1, ZNF329, PTBP1, MUC4, SCGB2A2, EFNB2, CDK5RAP3, CD8A, PPP1R26, IVNS1ABP, PBLD, HDAC1, WNT5B,
SRSF5, GOLIM4, NSD2, DIP2A, MAP1B, DIP2C, AHNAK2, PHF10, ALDH3A2, SLC20A1, ELF3, PTGS2, TRIOBP, ADCY2, BAMBI, BICRAL, ANPEP, PRKCA, LRP12, PGRMC2, GPX2, NUMA1, AGAP1
